Gene set: L-Thyroxine (sodium salt pentahydrate)_SW1417
Species: Homo sapiens
Database: Harmonizome dataset Tahoe Therapeutics Tahoe 100M Perturbation Atlas
Description: L-Thyroxine (sodium salt pentahydrate) perturbation in SW1417 cell line (Tahoe Therapeutics)
Set type: drug perturbation
Association: gene-drug perturbation associations by differential expression of gene following drug perturbation
Measurement: gene expression by RNA-seq

Increased expression (100):
- FTL (ferritin light chain)
- RPS6 (ribosomal protein S6)
- FTH1 (ferritin heavy chain 1)
- RPS2 (ribosomal protein S2)
- PPDPF (pancreatic progenitor cell differentiation and proliferation factor)
- HSP90B1 (heat shock protein 90 beta family member 1)
- DSPP (dentin sialophosphoprotein)
- HSP90AA1 (heat shock protein 90 alpha family class A member 1)
- HSPA8 (heat shock protein family A (Hsp70) member 8)
- GAPDH (glyceraldehyde-3-phosphate dehydrogenase)
- RPS13 (ribosomal protein S13)
- BCL2L1 (BCL2 like 1)
- RPL35A (ribosomal protein L35a)
- RAB6A (RAB6A, member RAS oncogene family)
- MATR3 (matrin 3)
- RPS8 (ribosomal protein S8)
- SEPTIN9 (septin 9)
- SETD5 (SET domain containing 5)
- NEBL (nebulette)
- PICALM (phosphatidylinositol binding clathrin assembly protein)
- PNN (pinin, desmosome associated protein)
- B2M (beta-2-microglobulin)
- MACC1 (MET transcriptional regulator MACC1)
- TEAD1 (TEA domain transcription factor 1)
- PDIA3 (protein disulfide isomerase family A member 3)
- RPS5 (ribosomal protein S5)
- ZCCHC7 (zinc finger CCHC-type containing 7)
- RPL3 (ribosomal protein L3)
- RPL13A (ribosomal protein L13a)
- PSMA7 (proteasome 20S subunit alpha 7)
- MGAT5 (alpha-1,6-mannosylglycoprotein 6-beta-N-acetylglucosaminyltransferase)
- RPL10A (ribosomal protein L10a)
- HIVEP2 (HIVEP zinc finger 2)
- TAF15 (TATA-box binding protein associated factor 15)
- RPS12 (ribosomal protein S12)
- EIF4G1 (eukaryotic translation initiation factor 4 gamma 1)
- RPS25 (ribosomal protein S25)
- ARHGEF12 (Rho guanine nucleotide exchange factor 12)
- VCL (vinculin)
- CLTC (clathrin heavy chain)
- GMDS (GDP-mannose 4,6-dehydratase)
- RPL36 (ribosomal protein L36)
- RPL15 (ribosomal protein L15)
- ATP9A (ATPase phospholipid transporting 9A)
- MED13L (mediator complex subunit 13L)
- HSPD1 (heat shock protein family D (Hsp60) member 1)
- OPTN (optineurin)
- CST3 (cystatin C)
- RACK1 (receptor for activated C kinase 1)
- HNRNPU (heterogeneous nuclear ribonucleoprotein U)
- ADAR (adenosine deaminase RNA specific)
- RPS19 (ribosomal protein S19)
- EIF2A (eukaryotic translation initiation factor 2A)
- RPS18 (ribosomal protein S18)
- STAT1 (signal transducer and activator of transcription 1)
- GARS1 (glycyl-tRNA synthetase 1)
- TMF1 (TATA element modulatory factor 1)
- SMAD3 (SMAD family member 3)
- MKRN1 (makorin ring finger protein 1)
- FXR1 (FMR1 autosomal homolog 1)
- HSPH1 (heat shock protein family H (Hsp110) member 1)
- MAP4K5 (mitogen-activated protein kinase kinase kinase kinase 5)
- ERO1A (endoplasmic reticulum oxidoreductase 1 alpha)
- SRRM2 (serine/arginine repetitive matrix 2)
- RPS27 (ribosomal protein S27)
- RPL11 (ribosomal protein L11)
- MYH14 (myosin heavy chain 14)
- CNBP (CCHC-type zinc finger nucleic acid binding protein)
- SERPINB1 (serpin family B member 1)
- MTMR3 (myotubularin related protein 3)
- HDGF (heparin binding growth factor)
- PDIA6 (protein disulfide isomerase family A member 6)
- RSL24D1 (ribosomal L24 domain containing 1)
- RPS14 (ribosomal protein S14)
- WWC1 (WW and C2 domain containing 1)
- COPA (coat protein complex I subunit alpha)
- RICTOR (RPTOR independent companion of MTOR complex 2)
- RPL7A (ribosomal protein L7a)
- AKAP12 (A-kinase anchoring protein 12)
- HIVEP3 (HIVEP zinc finger 3)
- EEF1A1 (eukaryotic translation elongation factor 1 alpha 1)
- VMP1 (vacuole membrane protein 1)
- CHMP4B (charged multivesicular body protein 4B)
- VEGFA (vascular endothelial growth factor A)
- ZC3H15 (zinc finger CCCH-type containing 15)
- RPL38 (ribosomal protein L38)
- ATP5F1B (ATP synthase F1 subunit beta)
- YY1 (YY1 transcription factor)
- MTHFD2 (methylenetetrahydrofolate dehydrogenase (NADP+ dependent) 2, methenyltetrahydrofolate cyclohydrolase)
- TNRC6A (trinucleotide repeat containing adaptor 6A)
- RPLP2 (ribosomal protein lateral stalk subunit P2)
- EXT1 (exostosin glycosyltransferase 1)
- LRP12 (LDL receptor related protein 12)
- PGK1 (phosphoglycerate kinase 1)
- LRRFIP1 (LRR binding FLII interacting protein 1)
- SRSF4 (serine and arginine rich splicing factor 4)
- RPL12 (ribosomal protein L12)
- DPM1 (dolichyl-phosphate mannosyltransferase subunit 1, catalytic)
- HMGA1 (high mobility group AT-hook 1)
- UBE2R2 (ubiquitin conjugating enzyme E2 R2)

Decreased expression (100):
UBC, AHNAK, EZR, STT3B, TMSB10, ACTN4, KRT8, KDM3A, PTPRN2, ARL6IP1, ANXA2, IFRD1, GPRC5A, NAMPT, BIRC6, RPS27A, CTNND1, RALY, DOCK4, CCND1, POLR2A, JMJD1C, JUN, ZMYND8, PERP,
HNRNPA2B1, CD55, PUM2, EHBP1, TAX1BP1, UBE3C, CALM2, SCD, SPDYA, RYBP, OSBPL10, ZFP36L2, CDK13, SDC4, USP24, RBM25, EPCAM, MARCHF6, PARP14, SPRED2, HSPA5, PCSK5, CEP95, IER3, HECTD4,
RAD21, FAT1, TGFBR2, PTPN1, SEC31A, ZNFX1, SH3KBP1, ANKRD11, CTNNB1, TMCC1, YWHAZ, DNMBP, STAU1, PTMA, MYO5B, TM9SF3, PHF3, SERPINE2, MCL1, NCOA1, ANKRD28, SMCHD1, ETNK1, SLC25A36, RSRC1,
LAMB3, ANKRD17, ZMYM2, OGA, HDAC8, S100A6, EPC1, SMYD3, CEMIP, NUP214, TOP1, DLG1, HNRNPH1, CTDSPL, MARCHF7, NR1D2, RRAS2, BLTP2, OLA1, ROCK1, LAMA4, RAB22A, SEPTIN7, ANO1, ATL2
